Organism: Mus musculus
Source: Enrichr library RNAseq Automatic GEO Signatures Mouse
Set type: genes differentially expressed between conditions of a GEO RNA-seq study

Up-regulated or higher (250):
9030619P08Rik, Abcc2, Abcd2, Abhd2, Abhd4, Acnat2, Acot1, Acot3, Acot4, Acsm1, Acss3, Acy1, Adgrl2, Adh1, Afmid, Agt, Agtr1a, Ahctf1, Akr1d1, Akt1, Anapc5, Anxa6, Apol9b, Por, Arrdc4,
Asl, Atg3, BC005537, BC025446, BC029214, BC089597, Bche, Bltp3b, Brca2, C3, Cables1, Cacng4, Camk1d, Cbr1, Cd1d1, Cd9, Cdo1, Cept1, Cers6, Ces1b, Ces1c, Clec2d, Cmbl, Cnst, Cpq,
Creb5, Crls1, Crot, Cth, Ctsc, Cux2, Cwf19l1, Cxcl12, Cyp2b9, Cyp2c23, Cyp2c37, Cyp2c38, Cyp2c39, Cyp2c40, Cyp2c54, Cyp2c68, Cyp2c69, Cyp3a44, Cyp3a59, Cyp4a10, Cyp4a14, Cyp4a31, Cyp4a32, Cyp7a1, Dbi,
Dcaf6, Dclk3, Ddt, Dhcr7, Dlx6, Crp, Dsg2, Echdc3, Esr1, Fdft1, Fetub, Fgl1, Fkbp5, Flvcr2, Fmo1, Fmo2, Fmo4, Fn1, Fth1, Gas6, Gbp11, Gbp7, Gbp8, Gch1, Glt1d1,
GM10181, Gm10193, GM10491, GM11027, Gm13456, Gm13461, GM17604, Gm2058, Gm43302, Gm7463, Got1, Grn, Gsta3, Gstk1, Gstm2, Gstt2, Gstt3, Gzf1, H2ac19, Hacl1, Hmgcs1, Hmgn5, Homer2, Hpgd, Htatip2,
Idh2, Idi1, Igf1, Igfals, Iigp1, Itga6, Itih2, Jup, Kif21a, Klb, Kyat3, Lpgat1, Lpp, Lratd2, Manea, Maob, Marf1, Mat1a, Mbl2, Mgst3, Mia3, Mmd, Mmp14, Mmp19, Mpc2,
Msmo1, mt-Nd6, Mt1, Mt2, Mtrnr2l7, Mup13, Mvd, Myo5b, N4bp2l1, Nav2, Ndrg2, Nfe2l1, Nfia, Nipal1, Nnt, Nqo1, Nr1i3, Nrn1, Nsdhl, Nt5e, Orm3, Papss2, Paqr9, Pcsk5, Pdrg1,
Pgap1, Pgpep1, Pi4k2b, Pitpnm2, Pon1, Ppargc1a, Ppm1l, Prg4, Prkacb, Prlr, Ptprj, Rab43, Rdh16, Rdh9, Retreg1, Rida, RP23-234F23.1, Rtl8b, Sall1, Sdc1, Sdc2, Selenop, Serpina6, Setd4, Shmt1,
Sidt2, Ski, Slc16a12, Slc16a5, Slc16a7, Slc17a2, Slc1a2, Slc22a26, Slc29a1, Slc6a9, Smoc1, Spin1, Sqle, Srgap2, St3gal5, Steap2, Stim1, Sult1a1, Susd1, Synpo, Taok3, Tapbp, Tgm1, Timd2, Tk1,
Tm6sf2, Tmem37, Tmprss2, Trim24, Trim26, Trim80, Ttpa, Ugt1a1, Ugt1a10, Ugt1a5, Ugt1a7c, Ugt1a8, Ugt1a9, Ugt3a1, Upp2, Vldlr, Xpot, Zbed6, Zbp1, Zfp101, Zfp292, Zfp385b, Zfp704, Zfp707, Zwint

Down-regulated or lower (250):
Aadat Gse1 Chlsn Bcl6 Amacr Bglap3 Erhrt-ps Hspa1b Zfp141 Echdc2 Dynlrb1 Carmil1 Timm21 Tecpr2 Cyp2d9 Abhd5 Slc52a2 Tmem41b-ps Erp44 Gpd2 Plin2 Tmx4 Ghr Rfxank Tdo2
Tshz2 Tcaim Ugt2b38 Serpina3c Etfbkmt Eftud2 1600014C10Rik Pafah2 Adh4 Sec61a1 Acmsd Keg1 Prxl2a Nsd3 Serp1 Map4k5 Fgg Ahcyl2 Comt Grb10 Rpsa Cxadr Phb1 Agxt2 Lama3
Bmyc Lrg1 Bok Cyp4a12a Tob2 Prok1 Zfp966 Etnk1 Scp2 Pam16 Klf9 Zfp276 Apoh Cdc42ep5 Cyp2d10 Gfra1 Dpy19l1 Slc12a4 Gusb Gsdme Ankrd33b Nat8f5 Sec63 Tpm3-rs7 Grem2
H6pd Sft2d1rt Rnf145 Acox2 Gm2316 Fga C8b Ssr3 Hsd3b3 Acsm3 Serpina12 C6 Tnfaip8l1 Gstp1 Ces1e Trp53inp2 Gm14387 Rmi2 Gm10039 Fgd6 Prrg1 Akr1e1 Lpl Rybp Fermt2
Cpsf4l Zfp809 Ppp1r10 Adgrf1 Acsl4 Zyg11a Vmp1 Skint4 Elovl3 Pdhb Zfp872 Abca1 Mup20 Ugt1a6b Apobec1 Cyp26a1 Smim14 Srd5a1 Col27a1 Hao1 Fgb Abcg8 Sult2a8 Pxmp4 Serpina7
C8a AI182371 Qng1 Zfpm1 Aox3 Snx29 Zbtb7c Cyp2d40 1810055G02Rik Coq5 Rbbp4 Slc22a7 Abcg2 Apoa1 Rab6a Atg13 H2-Q10 Insig2 Fitm2 Hsd3b5 Apoa4 Apoa5 Cep57 Saa4 Zfp445
Ddost Usp10 Heatr3 Ces3a Cyp4v3 Apol7e Spon2 Rbp4 Cyp2u1 Hsd3b2 Xbp1 Ttc39c Tpst2 Fam171b Hspa13 Ociad2 Cyp1a2 Cspg5 Atp8b1 Cmah Cope Hsd17b12 Fh1 Pygl Fam222a
Ttc6 C9 Zbed6 Slc22a30 Pitx3 Prpsap1 Cyp2c67 Adh6-ps1 Gm10053 Gm28036 Uba5 Edem2 Nectin2 Cmtm6 Zkscan3 Chid1 Ugt2b1 Lrig1 Errfi1 Pgm3 Snd1 Enpp2 Slc22a28 Mpp4 Dipk2a
Insc Tra2b Rpl10 Arsa Prpf6 Mal2 Enpp3 Ces4a Ces2c Erlin1 Rpl35a Slc25a33 Atxn1 Xirp1 Mtnr1a Pgam1 Arl6ip1 Cdhr5 Mcm10 Serpina3k Ranbp9 Cbfb Mn1 Tank Gm20121
Serpina9 Ldah Ces3b Serpina4-ps1 Trip4 Serpina5 Gprin3 Ern1 Sucnr1 Mug3-ps Nudt7 Pnpla7 Cyp7b1 Obp2a Snx19 Ticam2 Xdh Egfr Scara5 Chrna2 RP23-145I16.3 Creb3l3 Kdm5b Atp9a Ephx2

Gene set: Cgh Liver Rrna-Depleted G137 G138 GSE98585 2
Study: GSE98585
